Set: CPC012 A375 6H-BRD-K72615639-10.0
Species: Homo sapiens
Database: Enrichr library LINCS L1000 Chem Pert
Set type: genes differentially expressed after treatment with a drug or compound
Resource: https://clue.io/

Up-regulated or higher (97):
- ABCA5 (ATP binding cassette subfamily A member 5)
- LIMCH1 (LIM and calponin homology domains 1)
- APBA1 (amyloid beta precursor protein binding family A member 1)
- ERG (ETS transcription factor ERG)
- AMACR (alpha-methylacyl-CoA racemase)
- FLJ42627 (uncharacterized LOC645644)
- HFE (homeostatic iron regulator)
- NPY (neuropeptide Y)
- ARHGAP19 (Rho GTPase activating protein 19)
- TCP11L1 (t-complex 11 like 1)
- AP2S1 (adaptor related protein complex 2 subunit sigma 1)
- PKLR (pyruvate kinase L/R)
- ABCA6 (ATP binding cassette subfamily A member 6)
- ASRGL1 (asparaginase and isoaspartyl peptidase 1)
- SLC25A13 (solute carrier family 25 member 13)
- CASP1 (caspase 1)
- VEGFA (vascular endothelial growth factor A)
- NPM1 (nucleophosmin 1)
- ADCY2 (adenylate cyclase 2)
- KCNQ2 (potassium voltage-gated channel subfamily Q member 2)
- ARHGAP22 (Rho GTPase activating protein 22)
- REG1CP (regenerating family member 1 gamma, pseudogene)
- CEP72 (centrosomal protein 72)
- COLGALT2 (collagen beta(1-O)galactosyltransferase 2)
- WASHC3 (WASH complex subunit 3)
- PLS1 (plastin 1)
- HAVCR1 (hepatitis A virus cellular receptor 1)
- CDC40 (cell division cycle 40)
- APOE (apolipoprotein E)
- DTNA (dystrobrevin alpha)
- PTK2B (protein tyrosine kinase 2 beta)
- HOMER2 (homer scaffold protein 2)
- ATP2C1 (ATPase secretory pathway Ca2+ transporting 1)
- ARIH1 (ariadne RBR E3 ubiquitin protein ligase 1)
- ADH5 (alcohol dehydrogenase 5 (class III), chi polypeptide)
- CCL25 (C-C motif chemokine ligand 25)
- DCAF11 (DDB1 and CUL4 associated factor 11)
- REEP4 (receptor accessory protein 4)
- GAPDH (glyceraldehyde-3-phosphate dehydrogenase)
- DLEC1 (DLEC1 cilia and flagella associated protein)
- MAPRE3 (microtubule associated protein RP/EB family member 3)
- CARMIL1 (capping protein regulator and myosin 1 linker 1)
- GABRB3 (gamma-aminobutyric acid type A receptor subunit beta3)
- ADAM11 (ADAM metallopeptidase domain 11)
- MTERF3 (mitochondrial transcription termination factor 3)
- TM4SF1 (transmembrane 4 L six family member 1)
- PRY (PTPN13 like Y-linked)
- GNL2 (G protein nucleolar 2)
- IGFBP1 (insulin like growth factor binding protein 1)
- ATXN2L (ataxin 2 like)
- AASS (aminoadipate-semialdehyde synthase)
- NPHP4 (nephrocystin 4)
- AKR1B1 (aldo-keto reductase family 1 member B)
- ABCA4 (ATP binding cassette subfamily A member 4)
- DGCR6L (DiGeorge syndrome critical region gene 6 like)
- CA4 (carbonic anhydrase 4)
- MPC2 (mitochondrial pyruvate carrier 2)
- HSD17B11 (hydroxysteroid 17-beta dehydrogenase 11)
- NQO2 (N-ribosyldihydronicotinamide:quinone dehydrogenase 2)
- RREB1 (ras responsive element binding protein 1)
- CNPPD1 (cyclin Pas1/PHO80 domain containing 1)
- HIGD2A (HIG1 hypoxia inducible domain family member 2A)
- BRD3OS (BRD3 opposite strand)
- COL4A3 (collagen type IV alpha 3 chain)
- KHDRBS3 (KH RNA binding domain containing, signal transduction associated 3)
- GRN (granulin precursor)
- KCNJ3 (potassium inwardly rectifying channel subfamily J member 3)
- JPT2 (Jupiter microtubule associated homolog 2)
- HDAC6 (histone deacetylase 6)
- UBE2C (ubiquitin conjugating enzyme E2 C)
- HCRT (hypocretin neuropeptide precursor)
- FAIM (Fas apoptotic inhibitory molecule)
- CLN8 (CLN8 transmembrane ER and ERGIC protein)
- SMNDC1 (survival motor neuron domain containing 1)
- UTP14A (UTP14A small subunit processome component)
- IL27RA (interleukin 27 receptor subunit alpha)
- ZC3H7B (zinc finger CCCH-type containing 7B)
- NPEPL1 (aminopeptidase like 1)
- COLQ (collagen like tail subunit of asymmetric acetylcholinesterase)
- NKAPD1 (NKAP domain containing 1)
- AKT1 (AKT serine/threonine kinase 1)
- TLCD3A (TLC domain containing 3A)
- CDKN2D (cyclin dependent kinase inhibitor 2D)
- NOSIP (nitric oxide synthase interacting protein)
- CCKAR (cholecystokinin A receptor)
- CEP76 (centrosomal protein 76)
- CCDC144A (coiled-coil domain containing 144A)
- CCR9 (C-C motif chemokine receptor 9)
- GHR (growth hormone receptor)
- KAT7 (lysine acetyltransferase 7)
- RPA1 (replication protein A1)
- GTF2H3 (general transcription factor IIH subunit 3)
- KIF5C (kinesin family member 5C)
- SIRT3 (sirtuin 3)
- C6orf62 (chromosome 6 open reading frame 62)
- COLEC12 (collectin subfamily member 12)
- CD300A (CD300a molecule)

Down-regulated or lower (41):
ACOT7, ADCY2, ADD3, ALDH9A1, ALDOA, ATP5MG, ATP6V0C, BABAM2, CASKIN2, CASP3, CHL1, CLEC1B, CNIH1, COPB2, DAXX, EHD1, EML3, FERMT2, GABRR2, GADD45A, GFI1B, GNA12, GRK3, HFE, HOXD3,
HROB, HSPH1, IGHM, LINC01565, MELK, NGRN, ODR4, OXCT1, PCM1, PHGDH, PSME2, RPN1, RUVBL1, STAT5B, UBE3C, ZNF586
